CRCGN009_HEPG2_24H:P22
Homo sapiens, Harmonizome dataset Carcinogenome Chemical Perturbation Carcinogenicity Signatures

2,5-dithiobiurea 4.9 um perturbation at 24 h in HEPG2 (Carcinogenome)

Set type: small molecule perturbation
Association: gene-small molecule perturbation associations by differential expression of gene following small molecule perturbation
Measurement: gene expression by L1000 assay

Increased expression (21):
- INPP4B (inositol polyphosphate-4-phosphatase type II B)
- CYCS (cytochrome c, somatic)
- MNAT1 (MNAT1 component of CDK activating kinase)
- STIMATE (STIM activating enhancer)
- ABCC5 (ATP binding cassette subfamily C member 5)
- NOTCH1 (notch receptor 1)
- RPP38 (ribonuclease P/MRP subunit p38)
- IKBKE (inhibitor of nuclear factor kappa B kinase subunit epsilon)
- HSPA1A (heat shock protein family A (Hsp70) member 1A)
- NUDT9 (nudix hydrolase 9)
- PRR15L (proline rich 15 like)
- MAP7 (microtubule associated protein 7)
- SLC38A6 (solute carrier family 38 member 6)
- TIAM1 (TIAM Rac1 associated GEF 1)
- DIPK1A (divergent protein kinase domain 1A)
- TBP (TATA-box binding protein)
- EMC2 (ER membrane protein complex subunit 2)
- IKZF1 (IKAROS family zinc finger 1)
- CDPF1 (cysteine rich DPF motif domain containing 1)
- HERC6 (HECT and RLD domain containing E3 ubiquitin protein ligase family member 6)
- PNKP (polynucleotide kinase 3'-phosphatase)

Decreased expression (22):
- LDHD (lactate dehydrogenase D)
- OXA1L (OXA1L mitochondrial inner membrane insertase)
- TUBB6 (tubulin beta 6 class V)
- GTPBP8 (GTP binding protein 8)
- TLR4 (toll like receptor 4)
- CCNB1 (cyclin B1)
- GNAS (GNAS complex locus)
- PCK2 (phosphoenolpyruvate carboxykinase 2, mitochondrial)
- CSK (C-terminal Src kinase)
- EGF (epidermal growth factor)
- CDC20 (cell division cycle 20)
- HYOU1 (hypoxia up-regulated 1)
- RALA (RAS like proto-oncogene A)
- TWF2 (twinfilin actin binding protein 2)
- EIF5 (eukaryotic translation initiation factor 5)
- POLR2I (RNA polymerase II subunit I)
- DERA (deoxyribose-phosphate aldolase)
- SUPV3L1 (Suv3 like RNA helicase)
- ASAH1 (N-acylsphingosine amidohydrolase 1)
- NUDT18 (nudix hydrolase 18)
- CNDP2 (carnosine dipeptidase 2)
- ZNF586 (zinc finger protein 586)
